# Moxonidine

Organism: Homo sapiens
Source: Harmonizome dataset DeepCoverMOA Drug Mechanisms of Action
Set type: drug perturbation
Association: gene-small molecule associations by differential expression of gene following small molecule perturbation
Measurement: protein expression by mass spectrometry

High expression (99):
ARHGAP44 IFIT1 ABCC9 TTLL4 ENDOV DNAH5 ALG5 RHOC CLSPN ZNF664 ZNF317 NRP1 ZNF768 MAGEF1 DMD BTBD7 TBC1D31 SBNO2 ITGB3BP ASB8 AKIRIN2 COA4 TFR2 ZIC2 PLEKHG4
EIF4EBP1 ZNF451 MIIP ZNF337 BOK MYO15B POLR1H OTX1 SPOPL TMEM222 UNC80 SPTA1 SLC71A2 RPS27A CEP68 PPP1R15B CDK14 RPL6 KPTN RPL31 TP73 B4GALNT1 R3HDM4 CORO2A F3
MCM10 RNF17 CCDC18 KMT2B GEMIN6 GPN3 TMEM14C FEM1C THAP1 TPGS1 GSKIP RNF138 DCLRE1C RNF111 USP33 TIMM8A TADA2A HCFC2 PTS PTTG1 ABHD17C AUNIP UBN2 GPANK1 ZNF503
STK33 IFNAR1 NUCKS1 TOMM5 ARID1B SHANK2 HDAC7 ENTPD2 SLC7A6 LIPE FBXL3 PISD AMMECR1L PITX1 PRKCQ C1D LIPT1 FAM3A MYC ARID5B IQCB1 IFIH1 FZD2 CCNQ

Low expression (99):
AZGP1, LYRM1, HMCN1, USP19, CLSTN3, ECM1, ENO1, RBX1, PLCB4, GPATCH2L, DUS4L, MDP1, GLRX, IGSF8, ATP13A2, TNFRSF10D, MXRA7, IRF2, CBR3, PLEKHB1, CCN3, CIB1, SERAC1, COL17A1, UPF3A,
TPM4, NEDD8, S100A2, DTNA, LYST, ANTXR2, C1orf50, ZCCHC24, BAG4, TNNC2, JUN, NGFR, ZNF700, PSIP1, NRBF2, DNM1, BCOR, TECPR1, SGMS2, LDHD, MTHFSD, ZSCAN21, CLIC3, SNX33, CMC1,
TRAM2, KDF1, ZNF749, TSPAN9, OASL, MSX1, REPS2, RNF135, SIPA1L2, NR1D2, ASB7, SNX21, PML, RCE1, SERINC1, MYO18B, NUDT7, TEP1, TM7SF3, TSPAN15, GON7, RABAC1, KLHL15, SRXN1, CDC42EP3,
ZZZ3, CYP1A1, STK16, DNAH9, BAIAP3, TNFRSF21, TMEM129, TNFSF9, JARID2, CES2, LAMTOR4, TADA2B, TMEM94, ENPP5, SLC67A1, OTUD5, XRCC2, KCTD21, PGPEP1, ZNF771, EMB, CHST15, C18orf32, ZNF865

Link: https://pubchem.ncbi.nlm.nih.gov/compound/4810
